Organism: Homo sapiens
Source: Harmonizome dataset Carcinogenome Chemical Perturbation Carcinogenicity Signatures
Set type: small molecule perturbation
Association: gene-small molecule perturbation associations by differential expression of gene following small molecule perturbation
Measurement: gene expression by L1000 assay

Increased expression (32):
CSK, NUDT9, HERC6, ABCC5, PPARG, CIAO3, ANO1, DYNLT3, FPGS, DNAJB2, DYRK3, RPS6KA1, MOK, MAP7, P4HTM, ADH5, ALDOC, IKBKE, KCNK1, NENF, PEX13, ASCC3, HSPA1A, GPER1, SFTPB,
TIPARP, C4BPB, NFATC4, DNMT3A, KIF14, DFFB, NDFIP1

Decreased expression (45):
LDHD, HSD17B11, ST6GALNAC2, PCNA, EGF, COG2, CD320, TSPAN4, DHRS7, TSEN2, RFNG, CGRRF1, ZDHHC6, UGDH, IARS2, STUB1, SCAND1, SLC35F2, MAPKAPK5, PTK2, MAPK13, DNAJA3, MTERF3, PRSS3, TARBP1,
CLTB, NRIP1, PLS1, DERA, FGFR4, TGFBR2, NFE2L3, DBF4B, WDR83OS, GULP1, CBX7, GNA11, PDLIM1, MAP4K4, LCP2, ZBED8, TSTD1, SESN1, SYK, STN1

Set: CRCGN012_HEPG2_24H:C02
eugenol 19.9 um perturbation at 24 h in HEPG2 (Carcinogenome)
